Gene list: RYK knockdown 96h HA1E
Species: Homo sapiens
Database: Enrichr library L1000 Kinase and GPCR Perturbations
Set type: genes differentially expressed after knockdown, knockout, mutation or overexpression of the named gene
Resource: https://clue.io/

Up-regulated or higher (300):
AANAT, ABCC6, ACADS, ACOT11, ADARB2, ADCK2, ADCY6, ADCY9, ADRB1, AGR2, AHCYL2, AHI1, ALLC, AP4M1, API5, ARID5A, ARSD, ASIC3, ASMTL-AS1, ATG13, ATG4B, ATP6V1E1, ATXN3, AZGP1P1, B9D2,
BAHD1, BBC3, BBS9, BCL2L13, BCORL1, BEST1, BFSP2, BIN3-IT1, BRAP, BSDC1, C1orf54, C22orf31, CALCOCO1, CAPN11, CARD10, CC2D1A, CCDC40, CCR6, CD226, CDC37, CDC42EP2, CDHR2, CDHR5, CDK13, CDK2,
CDK5R1, CHD5, CLCN1, CLCN2, CNNM4, COBL, CPEB1, CPSF4, CRLF2, CRYBB2P1, CSF2RA, CSNK1D, CUL9, CYB5R3, DAGLA, DDX27, DENND1A, DHX34, DNAH9, DOC2A, DOCK5, DOHH, DRC3, DST, EBI3,
EDN3, ELMO2, EPCIP, EPHA5, EPM2A, ESS2, FAM174B, FAM204A, FBXL14, FBXW4P1, FLII, FOXB1, FOXO4, FSCN2, FSHB, GABARAPL1, GABARAPL3, GGTLC1, GLP2R, GLRX, GMEB2, GNAZ, GNB5, GNG3, GNL1,
GOLGA2P5, GP5, GPR162, GPR27, GPR45, H4C7, HCCS, HCRTR1, HGC6.3, HIC2, HLCS, HMCES, HOXD13, HOXD9, HRH2, HSPA4, IGHV5-78, IKBKB, IKZF1, INPP1, INTS1, INTS7, IQCK, IRGQ, KATNIP,
KCNMB3, KIF5C, KLHL35, LIMK2, LIN37, LMO1, LOC100131825, LOC100508797, LOC257152, LRRC1, LZTR1, MAD2L1BP, MAGI1, MAGIX, MAP1A, MAP4, MAPK11, MAPK8IP2, MAST2, MBL1P, MC3R, MED27, MFAP3L, MKRN7P, MR1,
MTNR1A, MUTYH, MVB12B, MYH14, MYL10, MYL6, MYO15A, NAB2, NLGN3, NPFF, NR6A1, NRIP2, NRXN2, NUP50, PARD6A, PBRM1, PCBP3, PCDH1, PCNX2, PCSK6, PDCD6, PDE3A, PDIA2, PDX1, PDZD7,
PEX5, PHF2, PI4KB, PIDD1, PLXNB1, PLXNB2, PPARA, PPP1R2C, PPP2CB, PPP2R5B, PRDM10, PRDM13, PRKAA2, PRKACG, PRPF31, PRPH2, PRRC2B, PRRG2, PRX, PSEN1, PSME3IP1, PSPN, PYY, RAB35, RAD51,
RADX, RALGPS1, RBM48, RCVRN, REEP2, REL, RNF25, RNF8, ROM1, RPL3L, RPS15, RPS28, RTF2, S1PR2, SAFB, SAMD14, SCCPDH, SCN10A, SCNM1, SEMA4G, SERGEF, SERPINA3, SFI1, SGCD, SGSM3,
SIGLEC8, SLC22A17, SLC26A3, SLC2A4, SLC49A3, SLC6A11, SLC9A3, SNAPC4, SNTG2, SOX15, SPACA9, SPATA2, STAB2, STEAP1, SWAP70, SYNC, TAB1, TAF7L, TBC1D1, TBC1D13, TBC1D29P, TBC1D30, TBX10, TCF20, TECTA,
TEX13A, TEX15, TFIP11, THOC5, THRA, TIGAR, TJAP1, TJP3, TLN2, TLX3, TMEM127, TNIP2, TOB2, TP53TG5, TPPP, TRAF6, TRGV5, TRIM15, TRIM26, TRNAU1AP, TSSK1B, TTLL1, TTLL5, TUBGCP4, TULP1,
UBE2L3, UBE3A, URB1, VPS53, YBX2, YIPF4, ZBTB6, ZBTB7C, ZC2HC1C, ZC4H2, ZFP2, ZFP64, ZKSCAN4, ZKSCAN5, ZNF200, ZNF205-AS1, ZNF222, ZNF280A, ZNF335, ZNF343, ZNF444, ZNF613, ZNF778, ZNF79, ZZEF1

Down-regulated or lower (300):
AARS1, ABCG4, ADAM20, ADAMTS20, ADISSP, AKAP10, AKAP5, AKIRIN2-AS1, AMELX, AMELY, ANKMY1, ANKRD40, AOC4P, APBA1, APEX1, ARHGAP11A, ARMC1, ARR3, ART1, ATF7, ATMIN, ATP2B3, ATP6V0A2, AURKA, AVPR1A,
B4GALT7, BTG4, BUB1, C14ORF56, C6orf15, CASR, CCDC85B, CCN1, CD47, CD84, CD8B, CDC25B, CDCA8, CDK1, CDKL5, CEP192, CEP97, CFAP70, CHAT, CHRNB3, CMKLR2, COL19A1, COQ3, CPLX2, CYLD,
DDAH1, DDX28, DEPDC1, DKFZP434A062, DLGAP1, DNAH2, DOC2B, DOK3, DPH5, DYRK1A, EDAR, EFCAB14, EMC1, ENTREP3, ERCC6L, EYA3, FAM149B1, FAM3A, FAM66D, FAM76A, FASLG, FASTK, FBXL18, FFAR3, FGF23,
FGF6, FLJ11710, FOXM1, FOXN2, FRMD8, FSHR, FUBP1, FXYD7, GAD2, GGA3, GLMN, GNL3LP1, GPATCH4, GPR31, GPR32, GPR39, GPR6, GRIN2C, GRK2, GRM7, GSK3A, GUCA1B, GUCY2F, GVINP1, H2AC4,
H2AP, H3C3, HDAC3, HECW1, HFE, HGH1, HIVEP3, HJURP, HLA-DOA, HMGXB3, HNRNPDL, HNRNPUL2, HRH3, HTR1D, HTR1F, IAPP, IFNA10, IFNA16, IFNA17, IFNA21, IFNA4, IFNA7, IGHG1, IL5RA, INPP4A,
KANSL3, KCNA4, KCNJ8, KCNK7, KDM8, KIDINS220, KIF20B, KIF2C, KIFC1, KRI1, KRT32, KRTAP5-9, KSR1, LENEP, LIMD1, LIMK1, LIMS3, LINC00474, LIPE, LOC100128640, LOC100131532, MAPK4, MCF2, MCPH1, METTL13,
MGAT5, MIA3, MMP14, MTERF4, MTIF2, MTMR8, MTNR1B, MTOR, MUC8, MUS81, MYCNOS, N4BP2L2-IT2, NCAPH, NCLN, NDUFAF5, NEU3, NOS1, NOS2, NPHP1, NPRL3, NRF1, NRP1, NUBP2, NUDT7, NUP54,
OBP2A, OR10C1, OR12D2, OR2J2, OR2J3, OR52A1, OR5I1, OR7E24, P2RY4, PADI4, PANK3, PCDHA2, PCDHB17P, PCDHGB6, PCDHGC3, PCGF1, PDIA6, PGP, PHF24, PIK3R2, PKMYT1, PLCB2, POLR1E, POLR1G, POLR3B,
PPCDC, PRDM5, PRR34, PSMB5, PSMG2, PTCD3, PTPN12, PTPN2, PTPRJ, PWP1, PYGO1, QPCTL, RACK1, RAD54L, RBMX, RBMY2FP, RHOT2, RNF31, RORC, RPL10, RPL18, RPL35A, RPL5, RPS13, RPS14,
RPS6, RSPH6A, RUNX2, RXFP3, RXYLT1, SARS2, SCAMP3, SCAND2P, SCLY, SCN5A, SCNN1G, SDC1, SEMA4F, SF3B3, SIGLEC7, SKA1, SLC30A5, SLC66A1, SLC66A3, SLC6A5, SLC6A7, SLITRK2, SMC4, SMYD5, SNHG20,
SNTB1, SNX29, SOX1, SPART, SPN, SSTR1, STMN3, SYDE1, TAAR5, TADA3, TAP2, TAPBP, TAS2R7, TBL1Y, TCF3, TEDC2, TFDP1, TM9SF1, TMED10, TMPRSS15, TOE1, TOMM40, TOMM70, TPI1, TPT1P8,
TRAV8-3, TRBV10-2, TRMT61A, TROAP, TRPC7, TRPV5, TTC27, TUB, ULBP1, USP14, USP21, VAC14, VPS4A, VSX1, WDR59, WIF1, WNT10B, WSCD2, ZBP1, ZBTB7B, ZKSCAN7, ZNF208, ZNF639, ZNF783, ZSCAN12
